# Socs3 KO mouse GSE411 sample 1762

Organism: Mus musculus
Source: Enrichr library Gene Perturbations from GEO
Set type: genes differentially expressed after knockdown, knockout, mutation or overexpression of the named gene
Resource: http://www.ncbi.nlm.nih.gov/geo/

Up-regulated or higher (305):
Abcc3, Acot7, Actb, Actg1, Adam15, Adam8, AF251705, AI506816, Aldoa, Angptl2, Anpep, Anxa1, Anxa2, Anxa4, Anxa5, Ap1s1, Arf1, Arfgap2, Arglu1, Arhgdia, Arpc2, Arpc3, Atf4, Atox1, Atp13a2,
Atp5pf, Atp6v0c, Atp6v0e, B4galt1, Bag3, Banf1, Basp1, BC094435, Bin1, Blnk, C5ar1, Cadm1, Calm1, Capza1, Cbfb, Ccnb2, Cd24a, Cd53, Cd68, Cd72, Cd74, Cd9, Cd99, Cdc37, Cdc42,
Cdk18, Cebpa, Cenpb, Cfl1, Chd4, Ckb, Cks1b, Clec4d, Clic1, Clic4, Clptm1l, Cnbp, Cog6, Cox17, Cox6a1, Cox7c, Crip1, Cript, Csf1r-ps, Cstb, Ctnnb1, Ctsa, Ctse, Ctss, Ctsz,
Cxcr4, Cyba, Cyfip1, Dab2, Dmpk, Dnaaf10, Dscaml1, Dusp1, Dynll1, Eif2s3x, Eif3c, Ell2, Emp1, Eno1b, Erdr1x, Erh, Esd, Fkbp1b, Fmnl1, Frrs1, Fth1, Ftl1-ps2, Fuca1, Fxyd5, G6pd2,
Gabarap, Gapdh, Gclm, Gdpd3, Get3, Glrx, Gltp, Gm10845, Gm11847, GM19286, GM20341, Gm7367, Gm9292, Gnas, Gnb1, Gnb2, Gng5, Gpr12, Gpr137b, Gpr137b-ps, Gpr50, Grcc10, Gsk3a, Gspt1, Gusb,
Gsr, H1f2, H2-Q2, H2ac6, H2bc4, H3f3b, H6pd, Hcfc1r1, Hif1a, Hint1, Hmga2, Hmox1, Hsd3b7, Hsp90aa1, Id2, Ifi30, Ifnar1, Il10rb, Il7r, Iqgap1, Irf5, Itga6, Itgam, Itgav, Itgb1,
Itgb2, Itgb7, Bri3, Jund, Kcnn4, Klf6, Krt36, Lasp1, Ldha, Lgals3, Lilrb4a, Lilrb4b, Lipa, Lmna, Lpl, Lrrc59, Lta4h, Ly6a, Lyz2, Map2k3, Mdfic, Mgst3, Mmp12, Morf4l1, Morf4l2,
Mpeg1, Mrpl23, Msn, Msr1, Msrb1, Myh9, Myl12b, Naglu, Napa, Nav2, Ndufb8, Nomo1, Nop10, Npc1, Nptn, Npy, Nup62, Nutf2, Ocel1, Id3, Pabpc1, Pcna, Pfkl, Pgam1, Pigt,
Pira13, Pld3, Plin2, Plk2, Plk3, Plp2, Pltp, Pnrc1, Polr2f, Ppp1r18, Ppp2r1a, Ppp4c, Prdx1, Prr13, Psma6, Psmb2, Psmb6, Psmd8, Ptms, Rab7, Rabac1, Rad21, Ran, Ranbp1, Rap1gap,
Rela, Rgs14, Rhog, Rnasek, Rnf149, Rnh1, Rpa1, Rpl37a, Rps16-ps2, Rps17, Rps2, Rps26, Rps3, Rsl24d1, S100a11, S100a6, Sap30, Sat1, Septin7, Septin9, Sft2d1, Sgk1, Spp1, Sgta, Shisa5,
Sirpa, Skic8, Slc11a1, Slc25a17, Slc35b2, Slc3a2, Slc4a2, Slc6a6, Slfn2, Smpdl3a, Snu13, Sprr2e, Sprr2g, Sqstm1, Add1, St3gal5, Surf4, Syngr1, Sypl1, Tagln2, Taldo1, Tff1, Tgfb1, Tgif1, Thrap3,
Tmed10, Tmem43, Tmod3, Tmsb10, Tmsb4x, Tpi1, Tpm4, Tpp1, Tram1, Trappc2l, Tspo, Tuba1a, Tuba1b, Tuba1c, Tubb5, Tubb6, Txn1, Txnrd1, Ubc, Ugt1a10, Uhrf1, Uqcrc2, Vapa, Vasp, Vps26a,
Ybx3, Ythdf2, Ywhag, Ywhah, Ywhaz

Down-regulated or lower (295):
Rps27rt, Ap3d1, Adgre1, Gas6, Marcks, Lcp1, Tmem160, Apoe, Ndfip1, Rasa3, Elob, Coro1a, Ptpro, Ndufb5, Eif2s3y, Pdcd4, MARC2, Psmb10, Ctla2a, Dbi, Ifi211, Sod1, Oxct1, Npm1, Apoc2,
Colgalt1, H2-K2, Rpl7a, Rps18-ps6, Lamp2, Sesn1, Snx3, Wdfy2, Ly86, Folr2, H2-Q7, Rps28, Ms4a6c, H2-T18, Rps10, Grb2, Uqcrh, Rps27a, Cyp4v3, Pkig, Jtb, Abcf1, Cd47, Nherf1, Dhrsx,
Cxxc1, Mapkapk2, Qars1, Rps6, Prdx4, Serinc3, Prkacb, Glmp, Arl6ip1, Scpep1, Hprt1, Ubb, Myo1f, Akr1c13, Rps19, Rsrp1, Rnaset2a, Ly9, Ifi27l2a, Ctla2b, Bud31, Pgk1, Rbfox2, Psmb4, Atp5c1-ps,
Ddx5, Selenok, Ccr2, Lgmn, Cyb5a, Saraf, Pnp, Btg2, Tmem250, Evi2a, Idh1, Gstp1, Serpinb6a, Uba7, Cox7b, Capns1, Eef1a1, Rpl41, Mxd4, Hmgn1, Arhgdib, Rpl34, Ndufa7, Aldh2, Zfp36l1,
Copb2, Hexa, Adcy7, Higd2a, Hdac5, Mrfap1, Rps24, Brox, Cfp, Copa, Lst1, Psma7, Hspa1b, Rps7, Gna12, Atp5mj, Dhrs3, Fkbp2, Gm15772, Mt2, Lyl1, Tex261, Nt5dc2, Cpne3, Dctn3,
Pcbp2, Srrt, Rnase4, Hnrnpm, Nisch, Rpl28, Rps11, Tmem38b, Rpl10a, Skap2, Cd14, Anxa6, App, Ahnak, Lmo2, Mir686, Hnrnph1, Grn, H3f3a, Hcls1, Eng, Atp1a1, G6pdx, Tcn2, Rplp1,
Gm6570, Rasa4, Rack1, Ifit3, Erp29, Hspa8, Sptssa, Atp5mk, Rpl13, Hck, Smdt1, Irf8, GM19558, Sh3bgrl, Sdhd, Rps23, Ccng2, Mrps21, Yipf4, Laptm5, BC051019, Necap2, Ctsb, Laptm4a, Rpl5,
Ly6e, Cd63, Gm11353, Rplp0, Serp1, S100a13, H2az2, Znfx1, Ifit2, Eif3k, Rab5if, Cdk9, Ypel3, Rpl37, Ppdpf, Selenof, Fcgr1, H2-T11-ps, Itm2b, Cndp2, Pon2, Tle5, Snx9, C1qc, Mrpl27,
Apbb1ip, Litaf, Ppib, Mapk14, Tpt1, H2az1, Actr2, Uqcrq, Ccr5, Tyrobp, Cacul1, Phka2, Inppl1, Ncf2, Dpp7, Hsd17b11, Nrp1, Hpgd, Mgst1, Stab1, H2-T22, Clta, Glrx3, Ctsl, Ppia,
Hspa5, Prkcd, Clk1, Rpl23a, Zfand6, S100a4, Pcyox1, Rps5, Sdhc, Clptm1, Unc93b1, Rhoa, Ndufa13, Lgals1, Rpl21, Nucleolin, Ybx1, Itm2c, Sem1, Acaa1a, Gdf3, Rpl8, Rpl27a, Eef2, Supt4a,
Bnip3l, Mrc1, Atp1b3, Slc25a4, Cd48, St8sia4, Asah1, Csf1r, Dctn6, Gpi1, Gatm, Atp5f1e, Rpl7, Cerk, Pld4, Ighm, Cst3, Mpp1, Lgals3bp, AI607873, Hsp90ab1, Rps3a1, Rpl6, Rpl10, Rpl19,
Hsp90b1, Eid1, Vamp8, Acaa2, Psme1, Rab11fip5, Lamp1, Rac2, Trafd1, Rpl3, Sdc4, C1qb, C1qa, Zfp36, Rnpep, Samhd1, Atp5f1a, Use1, Ptpn6, Pisd

Study: GSE411
